Gene set: Dpf control ct testes ovaries, PMC5523153 (Table3)
Species: Homo sapiens
Database: Enrichr library Table Mining of CRISPR Studies
Study: PMC5523153
Set type: hits from tables of published CRISPR screens

Genes (15):
TP53, CYP17A1, DMRT1, MACROH2A2, IRF9, PDGFRA, H1-0, H1-10, GATA4, TEKT1, IL1B, AMH, MIF, HSD11B2, CIMAP1B
